CRCGN009_HEPG2_24H:F05
Homo sapiens, Harmonizome dataset Carcinogenome Chemical Perturbation Carcinogenicity Signatures

potassium 1h-indol-3-yl sulfate 1.36 um perturbation at 24 h in HEPG2 (Carcinogenome)

Set type: small molecule perturbation
Association: gene-small molecule perturbation associations by differential expression of gene following small molecule perturbation
Measurement: gene expression by L1000 assay

Increased expression (87):
- CNPY3 (canopy FGF signaling regulator 3)
- ST3GAL5 (ST3 beta-galactoside alpha-2,3-sialyltransferase 5)
- PACSIN3 (protein kinase C and casein kinase substrate in neurons 3)
- VAT1 (vesicle amine transport 1)
- NR1H2 (nuclear receptor subfamily 1 group H member 2)
- ADRB2 (adrenoceptor beta 2)
- PPP1R13B (protein phosphatase 1 regulatory subunit 13B)
- LCN2 (lipocalin 2)
- CYCS (cytochrome c, somatic)
- MVP (major vault protein)
- LSR (lipolysis stimulated lipoprotein receptor)
- INPP4B (inositol polyphosphate-4-phosphatase type II B)
- CCNF (cyclin F)
- ZFP36 (ZFP36 zinc finger CCCH-type)
- LYN (LYN proto-oncogene, Src family tyrosine kinase)
- ADGRE5 (adhesion G protein-coupled receptor E5)
- EPN2 (epsin 2)
- LPGAT1 (lysophosphatidylglycerol acyltransferase 1)
- CARMIL1 (capping protein regulator and myosin 1 linker 1)
- IKBKE (inhibitor of nuclear factor kappa B kinase subunit epsilon)
- AMDHD2 (amidohydrolase domain containing 2)
- VAV3 (vav guanine nucleotide exchange factor 3)
- PRR15L (proline rich 15 like)
- CCNA1 (cyclin A1)
- SQOR (sulfide quinone oxidoreductase)
- MMP15 (matrix metallopeptidase 15)
- MCM3 (minichromosome maintenance complex component 3)
- CEBPD (CCAAT enhancer binding protein delta)
- ETS1 (ETS proto-oncogene 1, transcription factor)
- TG (thyroglobulin)
- TPO (thyroid peroxidase)
- SLC25A24 (solute carrier family 25 member 24)
- SRC (SRC proto-oncogene, non-receptor tyrosine kinase)
- CXCR4 (C-X-C motif chemokine receptor 4)
- ETV1 (ETS variant transcription factor 1)
- MINDY1 (MINDY lysine 48 deubiquitinase 1)
- CASP10 (caspase 10)
- IKZF1 (IKAROS family zinc finger 1)
- CA7 (carbonic anhydrase 7)
- GUCA2A (guanylate cyclase activator 2A)
- CTR9 (CTR9 component of Paf1/RNA polymerase II complex)
- GTPBP8 (GTP binding protein 8)
- DRP2 (dystrophin related protein 2)
- CITED1 (Cbp/p300 interacting transactivator with ED-rich tail 1)
- CORO2A (coronin 2A)
- NOS1AP (nitric oxide synthase 1 adaptor protein)
- SPDEF (SAM pointed domain containing ETS transcription factor)
- TOPBP1 (DNA topoisomerase II binding protein 1)
- NFKBIE (NFKB inhibitor epsilon)
- CTSL (cathepsin L)
- SYK (spleen associated tyrosine kinase)
- ARMCX6 (armadillo repeat containing X-linked 6)
- PEX11A (peroxisomal biogenesis factor 11 alpha)
- TSHR (thyroid stimulating hormone receptor)
- SLC13A4 (solute carrier family 13 member 4)
- UGDH (UDP-glucose 6-dehydrogenase)
- PRRG3 (proline rich and Gla domain 3)
- STAP2 (signal transducing adaptor family member 2)
- TXNRD1 (thioredoxin reductase 1)
- MS4A12 (membrane spanning 4-domains A12)
- DUOX2 (dual oxidase 2)
- FLRT1 (fibronectin leucine rich transmembrane protein 1)
- FAM32A (family with sequence similarity 32 member A)
- PRKCQ (protein kinase C theta)
- EFNA3 (ephrin A3)
- TMEM109 (transmembrane protein 109)
- ATP1B3 (ATPase Na+/K+ transporting subunit beta 3)
- SLC20A2 (solute carrier family 20 member 2)
- CCL5 (C-C motif chemokine ligand 5)
- PARM1 (prostate androgen-regulated mucin-like protein 1)
- VWA5A (von Willebrand factor A domain containing 5A)
- STARD5 (StAR related lipid transfer domain containing 5)
- RALGDS (ral guanine nucleotide dissociation stimulator)
- AQP8 (aquaporin 8)
- CRYZ (crystallin zeta)
- SEMA6B (semaphorin 6B)
- PCSK7 (proprotein convertase subtilisin/kexin type 7)
- CD177 (CD177 molecule)
- PTPRK (protein tyrosine phosphatase receptor type K)
- GDF10 (growth differentiation factor 10)
- CA6 (carbonic anhydrase 6)
- GDPD2 (glycerophosphodiester phosphodiesterase domain containing 2)
- ACVRL1 (activin A receptor like type 1)
- ABL1 (ABL proto-oncogene 1, non-receptor tyrosine kinase)
- CEACAM7 (CEA cell adhesion molecule 7)
- TERT (telomerase reverse transcriptase)
- MARCKS (myristoylated alanine rich protein kinase C substrate)

Decreased expression (97):
IARS2, ZNF586, CNDP2, POLR2I, CHMP4B, SLC7A5, TCTN1, SLC35F2, FASTKD5, PLEKHJ1, MAP4K4, TLR4, CSK, ZDHHC6, PECR, PCCB, GOLT1B, MRPS2, FIS1, SPAG4, PSRC1, TBCB, ANKRD27, TMEM147, RFC2,
FBXL12, PCNA, PSMD8, CCNB1, AURKB, HMGCS1, ZNF146, PEG10, FHL2, YTHDF1, EGF, PDZD2, CCNB2, ACAA1, CAPNS1, COX6B1, ITGB1BP1, GPATCH1, NSDHL, SDHAF1, PDCD5, ZNF426, CYB5A, LIN37, RHCG,
LDHD, ZNF551, CETN2, TM9SF3, TXLNG, ZNF134, PSENEN, DRC3, TSGA10, CLDN10, PGM1, DNAH7, ZNF529, SUV39H1, MCAT, NLRP2B, MTMR12, ADIPOR2, CCDC198, MTHFD2L, POP7, SMIM10L1, ALDH8A1, RBM42, ZNF761,
ERCC1, BMAL2, VCPKMT, PDF, PER1, ZSCAN5A, PRPF4, RUVBL2, RBM15, LSM14A, KHDC4, KL, EXOSC5, NDUFV1, CHIC2, HAPSTR1, ZNF184, VDAC1, ZNF302, H1-0, TMPRSS11E, ZNF304
